# CPC005 A549 24H-lomatin-10.0

Organism: Homo sapiens
Source: Enrichr library LINCS L1000 Chem Pert
Set type: genes differentially expressed after treatment with a drug or compound
Resource: https://clue.io/

Up-regulated or higher (34):
- ABI2 (abl interactor 2)
- GGCX (gamma-glutamyl carboxylase)
- NPR1 (natriuretic peptide receptor 1)
- FBXO7 (F-box protein 7)
- MLEC (malectin)
- KIF22 (kinesin family member 22)
- GPATCH8 (G-patch domain containing 8)
- XK (X-linked Kx blood group antigen, Kell and VPS13A binding protein)
- EIF1AX (eukaryotic translation initiation factor 1A X-linked)
- LCN2 (lipocalin 2)
- CYP2E1 (cytochrome P450 family 2 subfamily E member 1)
- SEC63 (SEC63 protein translocation regulator)
- LHX1 (LIM homeobox 1)
- CAST (calpastatin)
- CCDC30 (coiled-coil domain containing 30)
- AKAP13 (A-kinase anchoring protein 13)
- SOS2 (SOS Ras/Rho guanine nucleotide exchange factor 2)
- NFKBIB (NFKB inhibitor beta)
- ABCB6 (ATP binding cassette subfamily B member 6 (LAN blood group))
- FAM182B (family with sequence similarity 182 member B)
- KAZN (kazrin, periplakin interacting protein)
- NR0B1 (nuclear receptor subfamily 0 group B member 1)
- KCNK15 (potassium two pore domain channel subfamily K member 15)
- IPPK (inositol-pentakisphosphate 2-kinase)
- FBXO11 (F-box protein 11)
- RENBP (renin binding protein)
- QPCTL (glutaminyl-peptide cyclotransferase like)
- AOX1 (aldehyde oxidase 1)
- GABRR2 (gamma-aminobutyric acid type A receptor subunit rho2)
- CPNE6 (copine 6)
- ATXN10 (ataxin 10)
- TAPBPL (TAP binding protein like)
- KRT4 (keratin 4)
- NR0B2 (nuclear receptor subfamily 0 group B member 2)

Down-regulated or lower (38):
- ABCA5 (ATP binding cassette subfamily A member 5)
- ABCA6 (ATP binding cassette subfamily A member 6)
- ADGRB1 (adhesion G protein-coupled receptor B1)
- ADRB2 (adrenoceptor beta 2)
- AKR1C1 (aldo-keto reductase family 1 member C1)
- ALX3 (ALX homeobox 3)
- ARHGAP25 (Rho GTPase activating protein 25)
- ARHGAP35 (Rho GTPase activating protein 35)
- ARHGEF18 (Rho/Rac guanine nucleotide exchange factor 18)
- ARHGEF2 (Rho/Rac guanine nucleotide exchange factor 2)
- ARL2BP (ARF like GTPase 2 binding protein)
- ARL4C (ARF like GTPase 4C)
- ATF4 (activating transcription factor 4)
- ATG12 (autophagy related 12)
- BABAM2 (BRISC and BRCA1 A complex member 2)
- BAHD1 (bromo adjacent homology domain containing 1)
- BGN (biglycan)
- C6orf62 (chromosome 6 open reading frame 62)
- CASP10 (caspase 10)
- CCDC92 (coiled-coil domain containing 92)
- CCL18 (C-C motif chemokine ligand 18)
- CCNH (cyclin H)
- CHKA (choline kinase alpha)
- CHST3 (carbohydrate sulfotransferase 3)
- CLEC11A (C-type lectin domain containing 11A)
- DCUN1D4 (defective in cullin neddylation 1 domain containing 4)
- DRD1 (dopamine receptor D1)
- FN1 (fibronectin 1)
- GIPR (gastric inhibitory polypeptide receptor)
- GPC1 (glypican 1)
- GUCY1B1 (guanylate cyclase 1 soluble subunit beta 1)
- KCTD14 (potassium channel tetramerization domain containing 14)
- PIN1P1 (peptidylprolyl cis/trans isomerase, NIMA-interacting 1 pseudogene 1)
- PRAF2 (PRA1 domain family member 2)
- QTGAL (queuosine-tRNA galactosyltransferase)
- SPEN (spen family transcriptional repressor)
- SRCAP (Snf2 related CREBBP activator protein)
- ZNF821 (zinc finger protein 821)
